# Genes Changed In The Heart Of Dox Treated FRDAkd Vs WT Mice At 20 Wk GSE98790

Organism: Mus musculus
Source: Enrichr library HDSigDB Mouse 2021
Set type: gene signatures collected for Huntington's disease research
Resource: https://www.hdinhd.org/

Genes (467):
Abcb8, Abcc9, Abcf2, Abhd5, Acads, Acer3, Actb, Acvr2b, Acy3, Adamts2, Adgre1, Adi1, Adk, Aebp1, Ahnak2, Aif1, Ak4, Akap7, Aldh18a1, Aldh4a1, Alox5ap, Anapc16, Ano10, Antxr1, Anxa3,
Anxa5, Apip, Apod, Apoe, Aqp1, Arhgap20, Arhgap30, Arl11, Arl6, Arl6ip1, Arpc1b, Arpc5, Arrdc4, Art5, Asah1, Asns, Asph, Atf4, Atf5, Atp6ap2, Atp6v1h, Atpaf2, Aup1, Axl, B2m,
Bckdk, Bdnf, Bgn, Bin1, Blvrb, Btk, C1qa, C1qb, C1qc, C1qtnf4, C2, C4b, Calcoco1, Camk2b, Capg, Casp1, Cavin3, Cbr3, Ccl4, Ccl8, Ccn4, Ccser2, Cd300lg, Cd44, Cd52,
Cd68, Cd82, Cd84, Cd86, Cdc14b, Cdkn1a, Cenpa, Cep112, Cfp, Chac1, Chchd6, Chpt1, Chsy1, Clba1, Clec4d, Cmss1, Cmtm3, Coa5, Cog6, Col14a1, Coro1a, Coro1b, Coro6, Cotl1, Cox6a1,
Cryab, Cryba4, Cstb, Ctf1, Ctsa, Ctsb, Ctsh, Ctss, Ctsz, Cxcl16, Cxcl3, Cyb5r1, Cyba, Cycs, Cyth3, Cytip, Dab2, Dbt, Dcakd, Dcn, Dcun1d2, Ddo, Dele1, Dpp3, Dpp7,
Dpp8, Dpy30, Dpysl4, Drc8, Dtna, Dusp28, Ecm1, Ednrb, Egfr, Egln1, Egln3, Egr1, Eif4a1, Eif4a2, Emp1, Emp3, Entpd5, Epas1, Epdr1, Evi5, Faap20, Fahd2a, Fam131a, Fam234a, Fam76a,
Fbxl22, Fcgr2b, Fgf1, Fkbp4, Flna, Flt1, Flvcr2, Folr2, Fpr-rs7, Fstl1, Fxn, Fxyd5, Gchfr, Gdf15, Ghr, Gmfg, Gmpr, Gnb3, Gng2, Gnptg, Gorasp1, Gpnmb, Gpt, Grb14, Grn,
Grsf1, Gstk1, Gsto1, Gucd1, Guk1, Gusb, Gzmm, H2bc12, H2bc14, H2bc15, H2bc21, H2bc6, H2bc9, H4c6, Hcn2, Hexa, Hexb, Hfe, Hmgn3, Hmgn5, Hmox1, Hspd1, Htatip2, Hvcn1, Icam1,
Idh3a, Ifi30, Ifitm2, Ift81, Igf1, Igsf1, Il15, Inhba, Irx5, Ivd, Jkamp, Kank3, Kcnb1, Kcnip2, Kcnk6, Kcnv2, Klhdc1, Klhl24, Klhl31, Kmt5a, L2hgdh, Lage3, Lamp2, Laptm5, Lat2,
Lcp1, Ldhd, Lgals3, Lgals3bp, Lgmn, Lhfpl2, Litaf, Lmcd1, Lmna, Loxl1, Lpxn, Lrp11, Lrp12, Lrrc10, Lsmem1, LTO1, Ly6e, Ly86, Lynx1, Maged2, Man2b1, Mapk14, Marchf6, Marcks, Meox1,
Mfap2, Mfap5, Mfsd1, Mif4gd, Mllt11, Mlxipl, Mmab, Mmp14, Mmp2, Mov10l1, Mrc1, Mreg, Mrpl9, Mrps25, Ms4a7, Msrb2, Mthfd2, Mybpc2, Myh7, Myo1f, Myot, Myzap, Naa35, Nacad, Naprt,
Ncf4, Nckap1l, Ndufs2, Nedd9, Nfkbiz, Nme1, Nme5, Nubp1, Nudt8, Nupr1, Nutf2, Oplah, Osmr, Oxld1, P2ry13, P2ry6, Pabpc4, Pacrg, Pacsin3, Pamr1, Pcca, Pcolce, Pdk2, Pex6, Pfkl,
Pgam1, Pgap2, Pgm5, Phgdh, Phlda3, Pik3ip1, Pink1, Pip4k2a, Pithd1, Pkig, Plaat1, Plac8, Pld3, Pld4, Pmm1, Pmp22, Polr2j, Ppp1r15a, Prdx2, Prkcb, Prodh, Pros1, Psat1, Psip1, Psma3,
Psmd14, Psme1, Ptpn6, Pts, Pxmp2, Rab11fip3, Rab32, Rab5a, Rab8b, Rap1b, Rapgef4, Rassf5, Rbms3, Rcan2, Rcsd1, Rdm1, Rhobtb2, Rhoc, Rhot2, Ric8b, Rmnd1, Rnf5, Rom1, Romo1, Rpl30,
Rpusd4, Rsl24d1, Rtn2, S100a6, Samd9l, Saraf, Sash3, Sat1, Scara3, Scn4b, Scn5a, Scube2, Sdcbp, Selenbp1, Selplg, Sema3f, Serpinf1, Serping1, Sfrp2, Sgcg, Sh3bgrl, Sh3bgrl3, Sh3bp2, Sh3glb1, Sh3pxd2b,
Sh3rf2, Shisa5, Sirpa, Skap2, Sla, Slamf9, Slc11a1, Slc15a3, Slc22a5, Slc25a11, Slc25a15, Slc25a26, Slc25a38, Slc25a47, Slc40a1, Slc46a3, Slc47a1, Slc48a1, Slc6a9, Slc7a3, Slc7a5, Snai3, Snx10, Snx4, Soat1,
Spacdr, Sparc, Spast, Spg21, Spon2, Spryd4, Spryd7, Sptb, Srd5a3, Srl, Srpk3, Srpx, Srxn1, Sspn, St6gal1, Stab1, Stbd1, Stk17b, Svep1, Sybu, Tbc1d10c, Tbxas1, Tef, Tgfbr1, Tgfbr2,
Thbs2, Timmdc1, Timp1, Tlr2, Tlr7, Tmem100, Tmem141, Tmem50b, Tmod4, Tmsb10, Tnni3k, Tnnt1, Tnxb, Tollip, Tpp2, Trem2, Trib3, Triqk, Trpc4ap, Tsnax, Ttll1, Tubb2b, Tyrobp, Uap1l1, Ubap2l,
Ube3b, Ulk2, Unc93b1, Uqcc1, Uros, Usp18, Usp22, Usp39, Usp46, Vasn, Vat1, Vcam1, Vim, Vsig4, Wls, Wt1, Zyx

Study: GSE98790
